Set: LJP006 HEPG2 24H-mitoxantrone-3.33
Species: Homo sapiens
Database: Enrichr library LINCS L1000 Chem Pert
Set type: genes differentially expressed after treatment with a drug or compound
Resource: https://clue.io/

Up-regulated or higher (189):
ABCG1, ABHD4, ACKR3, ADO, AGO3, AKAP8L, ALCAM, ALDH1A3, AMIGO2, AOX1, AQP3, ARHGAP6, ARL6IP5, ASPH, ATF3, ATMIN, BAMBI, BAZ1A, BHLHE41, BLCAP, BRD2, BTG1, BTG2, BTG3, C2CD2L,
CAPN2, CCN1, CD9, CDKN1A, CITED2, CLCA2, CLEC2B, CLGN, CPM, CST3, CSTA, CTSL, CXCL13, DDB2, DEGS1, DUSP14, DUSP5, DUSP6, EGR1, EHF, ELL2, EOGT, FABP4, FDXR, FOSL1,
FUCA1, FZD6, GABARAPL1, GADD45A, GADD45B, GBE1, GBP1, GM2A, GNS, GOLGA8A, GOLGA8B, GPC1, GREM1, GRN, GSDME, GSTM3, H1-2, H2AC25, H2AC6, H2BC12, H2BC12L, H2BC5, H3C10, H4C8, HECA,
HES1, HEXB, HEXIM1, HLA-A, HLA-B, HLA-C, HLA-E, HSP90B1, ID2, IDS, IER5, IGFBP3, IL6R, INPP1, JUNB, KLF4, KLF5, KLHL24, KRT17, KRT5, KRT6A, KRT7, LGMN, LIMCH1, LRP10,
LRPAP1, LUC7L3, MAF, MAFF, MAGEA3, MAGEA6, MIR22HG, MITF, MMP12, MS4A4A, MTSS1, MYLIP, NCF2, NT5E, P4HA2, PALLD, PCBP2, PIGT, PLA2G15, PLA2G7, PLAT, PLCB4, PLK2, PMAIP1, POLG2,
PPM1D, PRAME, PRNP, RALGDS, RARRES1, RIN2, RIOK3, RND3, RNF11, RNF13, RPS27L, RRAGD, RSL1D1, RSRP1, S100A11, S100A2, S100A9, SAMD4A, SAT1, SCPEP1, SERINC1, SERPINE1, SF1, SFN, SLC30A1,
SLC31A2, SMAD3, SNAI2, SNAPC1, SOX9, SQOR, SRRM2, SRSF6, SRSF7, STOM, TAP1, TBX3, TFAP2B, TFRC, TGFA, THBS1, TIGAR, TMBIM6, TMEM45A, TMEM59, TMEM87A, TNFSF10, TOB1, TRIB2, TSPAN3,
TTLL7, TUFT1, TWF2, TXNIP, TXNL4B, UBXN7, UFM1, VDR, VIM, XIST, YPEL5, ZBTB18, ZBTB43, ZMAT3

Down-regulated or lower (117):
- ADD3 (adducin 3)
- AGT (angiotensinogen)
- AKR1C1 (aldo-keto reductase family 1 member C1)
- AKR1C2 (aldo-keto reductase family 1 member C2)
- AKR1C3 (aldo-keto reductase family 1 member C3)
- ALDH18A1 (aldehyde dehydrogenase 18 family member A1)
- ASNS (asparagine synthetase (glutamine-hydrolyzing))
- AUTS2 (activator of transcription and developmental regulator AUTS2)
- BEX1 (brain expressed X-linked 1)
- CALB1 (calbindin 1)
- CBS (cystathionine beta-synthase)
- CCNA2 (cyclin A2)
- CCNB1 (cyclin B1)
- CCNB2 (cyclin B2)
- CD200 (CD200 molecule)
- CDCA4 (cell division cycle associated 4)
- CEBPA (CCAAT enhancer binding protein alpha)
- CHEK2 (checkpoint kinase 2)
- COBLL1 (cordon-bleu WH2 repeat protein like 1)
- COL1A2 (collagen type I alpha 2 chain)
- DAG1 (dystroglycan 1)
- DAPK1 (death associated protein kinase 1)
- DCK (deoxycytidine kinase)
- DDX3Y (DEAD-box helicase 3 Y-linked)
- DLGAP5 (DLG associated protein 5)
- DMD (dystrophin)
- DPYSL2 (dihydropyrimidinase like 2)
- EIF1AY (eukaryotic translation initiation factor 1A Y-linked)
- ELN (elastin)
- EPRS1 (glutamyl-prolyl-tRNA synthetase 1)
- ERBB2 (erb-b2 receptor tyrosine kinase 2)
- ERBB3 (erb-b2 receptor tyrosine kinase 3)
- FABP5 (fatty acid binding protein 5)
- FASN (fatty acid synthase)
- FGA (fibrinogen alpha chain)
- FGB (fibrinogen beta chain)
- FGFR2 (fibroblast growth factor receptor 2)
- FGG (fibrinogen gamma chain)
- GAL (galanin and GMAP prepropeptide)
- GDI2 (GDP dissociation inhibitor 2)
- GINS1 (GINS complex subunit 1)
- GJA1 (gap junction protein alpha 1)
- GLUD1 (glutamate dehydrogenase 1)
- HMGA2 (high mobility group AT-hook 2)
- IGL (immunoglobulin lambda locus)
- IMPA2 (inositol monophosphatase 2)
- JADE2 (jade family PHD finger 2)
- JCHAIN (joining chain of multimeric IgA and IgM)
- KDM5D (lysine demethylase 5D)
- KIF11 (kinesin family member 11)
- KIF20A (kinesin family member 20A)
- LANCL1 (LanC like glutathione S-transferase 1)
- LBR (lamin B receptor)
- LMNB1 (lamin B1)
- LSM6 (LSM6 homolog, U6 small nuclear RNA and mRNA degradation associated)
- LTF (lactotransferrin)
- LYZ (lysozyme)
- MAN1A1 (mannosidase alpha class 1A member 1)
- MAP4K4 (mitogen-activated protein kinase kinase kinase kinase 4)
- MCM3 (minichromosome maintenance complex component 3)
- MCM5 (minichromosome maintenance complex component 5)
- MCM6 (minichromosome maintenance complex component 6)
- MRPL12 (mitochondrial ribosomal protein L12)
- MRPL15 (mitochondrial ribosomal protein L15)
- MRPS30 (mitochondrial ribosomal protein S30)
- MSH2 (mutS homolog 2)
- NME4 (NME/NM23 nucleoside diphosphate kinase 4)
- NRCAM (neuronal cell adhesion molecule)
- NREP (neuronal regeneration related protein)
- NUDCD3 (NudC domain containing 3)
- ORM1 (orosomucoid 1)
- PAICS (phosphoribosylaminoimidazole carboxylase and phosphoribosylaminoimidazolesuccinocarboxamide synthase)
- PHGDH (phosphoglycerate dehydrogenase)
- PLCXD1 (phosphatidylinositol specific phospholipase C X domain containing 1)
- PLK1 (polo like kinase 1)
- POLD2 (DNA polymerase delta 2, accessory subunit)
- PRKDC (protein kinase, DNA-activated, catalytic subunit)
- PRSS2 (serine protease 2)
- PSIP1 (PC4 and SRSF1 interacting protein 1)
- PSMG1 (proteasome assembly chaperone 1)
- PTBP1 (polypyrimidine tract binding protein 1)
- PYCR1 (pyrroline-5-carboxylate reductase 1)
- RFTN1 (raftlin, lipid raft linker 1)
- RGS1 (regulator of G protein signaling 1)
- RGS13 (regulator of G protein signaling 13)
- RNASE4 (ribonuclease A family member 4)
- RPS4Y1 (ribosomal protein S4 Y-linked 1)
- SCD (stearoyl-CoA desaturase)
- SCRG1 (stimulator of chondrogenesis 1)
- SEC24D (SEC24 homolog D, COPII component)
- SEPHS1 (selenophosphate synthetase 1)
- SERPINA3 (serpin family A member 3)
- SKP2 (S-phase kinase associated protein 2)
- SMAD1 (SMAD family member 1)
- SORBS3 (sorbin and SH3 domain containing 3)
- SORL1 (sortilin related receptor 1)
- SPC25 (SPC25 component of NDC80 kinetochore complex)
- SRM (spermidine synthase)
- SYNCRIP (synaptotagmin binding cytoplasmic RNA interacting protein)
- TESC (tescalcin)
- TF (transferrin)
- TM9SF3 (transmembrane 9 superfamily member 3)
- TMEM176A (transmembrane protein 176A)
- TMEM176B (transmembrane protein 176B)
- TMEM97 (transmembrane protein 97)
- TMPO (thymopoietin)
- TOP2A (DNA topoisomerase II alpha)
- TPSAB1 (tryptase alpha/beta 1)
- TPSB2 (tryptase beta 2)
- TSPAN8 (tetraspanin 8)
- TUBB2A (tubulin beta 2A class IIa)
- USP13 (ubiquitin specific peptidase 13)
- VCAN (versican)
- VGLL4 (vestigial like family member 4)
- XBP1 (X-box binding protein 1)
- YWHAH (tyrosine 3-monooxygenase/tryptophan 5-monooxygenase activation protein eta)
- ZBED1 (zinc finger BED-type containing 1)
